Organism: Homo sapiens
Source: Enrichr library LINCS L1000 Chem Pert
Set type: genes differentially expressed after treatment with a drug or compound
Resource: https://clue.io/

Up-regulated or higher (68):
- ABHD2 (abhydrolase domain containing 2, acylglycerol lipase)
- ADCY9 (adenylate cyclase 9)
- ADK (adenosine kinase)
- ALG12 (ALG12 alpha-1,6-mannosyltransferase)
- ARID4B (AT-rich interaction domain 4B)
- ATP2A3 (ATPase sarcoplasmic/endoplasmic reticulum Ca2+ transporting 3)
- ATP5MJ (ATP synthase membrane subunit j)
- BIRC5 (baculoviral IAP repeat containing 5)
- BLK (BLK proto-oncogene, Src family tyrosine kinase)
- BTBD7 (BTB domain containing 7)
- CAPNS1 (calpain small subunit 1)
- CDC14B (cell division cycle 14B)
- CDK17 (cyclin dependent kinase 17)
- CES2 (carboxylesterase 2)
- CPOX (coproporphyrinogen oxidase)
- CREB1 (cAMP responsive element binding protein 1)
- CRYGB (crystallin gamma B)
- CRYGC (crystallin gamma C)
- CTTN (cortactin)
- DUT (deoxyuridine triphosphatase)
- DYNC1LI2 (dynein cytoplasmic 1 light intermediate chain 2)
- FAM184A (family with sequence similarity 184 member A)
- FBXO11 (F-box protein 11)
- G6PC2 (glucose-6-phosphatase catalytic subunit 2)
- GJB5 (gap junction protein beta 5)
- GMDS (GDP-mannose 4,6-dehydratase)
- HBS1L (HBS1 like translational GTPase)
- HEMK1 (HemK methyltransferase 1, mitochondrial release factors N(5)-glutamine)
- HLA-DRA (major histocompatibility complex, class II, DR alpha)
- HNF4A (hepatocyte nuclear factor 4 alpha)
- HNRNPF (heterogeneous nuclear ribonucleoprotein F)
- IDH2 (isocitrate dehydrogenase (NADP(+)) 2)
- IFNA2 (interferon alpha 2)
- IL21R (interleukin 21 receptor)
- KCNQ1 (potassium voltage-gated channel subfamily Q member 1)
- MAPKBP1 (mitogen-activated protein kinase binding protein 1)
- MSX1 (msh homeobox 1)
- NPEPL1 (aminopeptidase like 1)
- NPPB (natriuretic peptide B)
- NQO2 (N-ribosyldihydronicotinamide:quinone dehydrogenase 2)
- NUDT7 (nudix hydrolase 7)
- OR10J1 (olfactory receptor family 10 subfamily J member 1)
- PKLR (pyruvate kinase L/R)
- PLXNA1 (plexin A1)
- PMVK (phosphomevalonate kinase)
- PPFIBP2 (PPFIB scaffold protein 2)
- PPIA (peptidylprolyl isomerase A)
- PPP2R5D (protein phosphatase 2 regulatory subunit B'delta)
- QTGAL (queuosine-tRNA galactosyltransferase)
- RAB5A (RAB5A, member RAS oncogene family)
- REEP4 (receptor accessory protein 4)
- RPA1 (replication protein A1)
- RPL18 (ribosomal protein L18)
- RREB1 (ras responsive element binding protein 1)
- TCF20 (transcription factor 20)
- TGFB2 (transforming growth factor beta 2)
- TGM1 (transglutaminase 1)
- TGM2 (transglutaminase 2)
- TLR5 (toll like receptor 5)
- TMEM230 (transmembrane protein 230)
- TXNRD1 (thioredoxin reductase 1)
- ZNF443 (zinc finger protein 443)
- ZSCAN18 (zinc finger and SCAN domain containing 18)
- ZSCAN2 (zinc finger and SCAN domain containing 2)
- ZSCAN5A (zinc finger and SCAN domain containing 5A)
- ZSWIM1 (zinc finger SWIM-type containing 1)
- ZWILCH (zwilch kinetochore protein)
- ZWINT (ZW10 interacting kinetochore protein)

Down-regulated or lower (23):
AK2 ATP2B1 BECN1 CA14 CD44 CLDN7 COL6A1 DHDDS DNPH1 DPY19L2P2 DVL2 GPR18 GPR65 IFFO1 ITGB5 KNOP1 POLR1HASP USP7 ZNF839 ZNF84 ZNF93 ZNRF4 ZP2

Set: CPC009 MCF7 6H-penicillin v-10.0
